Set: CPC012 ASC 24H-t5212475-10.0
Species: Homo sapiens
Database: Enrichr library LINCS L1000 Chem Pert
Set type: genes differentially expressed after treatment with a drug or compound
Resource: https://clue.io/

Up-regulated or higher (46):
ADAM23, ATF1, ATOSB, BHLHE40, BMP3, CA4, CALCRL, CCND1, CCND2, CD40, CHMP6, CLCNKB, CROCCP3, DDX31, DDX4, DPM2, DSN1, DTNA, DTNB, ERAP1, FRS3, HAVCR1, HDAC6, HNRNPH3, IQSEC3,
KIF17, KRT19P2, LAMA1, MBD3, NEU2, NOX4, NRF1, PMM2, PRAMEF11, PRAMEF12, PRKCI, PTK2B, SERPINA6, SESN1, SHTN1, STK38, TAF1A, TBC1D16, TCP10L, YRDC, ZP2

Down-regulated or lower (153):
DHRS7, ARFGEF1, BAD, HSPA1L, COPZ1, ENPP1, B4GALT1, COCH, GHR, BRCA2, CD55, ARHGAP33, IGFALS, CD24, ALDH4A1, PPP1R14B, STAT5B, CDC14B, FPR2, ACRV1, PAX8, CCL5, BNIP1, APMAP, AVEN,
CD8B, UMPS, WSB2, RPA1, YJU2, IFNW1, IFNGR1, CDKL5, CDKN2D, ATP2C1, CCHCR1, PIGB, GZMK, C2CD2, PPIA, DCUN1D4, ST3GAL6, CD7, ALDH18A1, SORBS3, LINC00574, AGK, GLP2R, DENR, NPEPL1,
AKT1, ACADL, FASTKD1, ASCC3, APOD, DNAH9, NUP133, RBM15B, BCR, IQGAP1, CCDC25, RADX, GRID2, COPZ2, KLHL9, VIPAS39, CLEC11A, TMEM230, ATP6V0E1, KHDRBS3, IL27RA, APOBEC3G, RAB27A, ARID3B, HBB,
DTX2, IKBKB, DICER1, MBNL1, TRIM13, KAT7, HTT, ZNF821, PRY, CD86, TIMM17B, DHX9, CNOT3, MAP3K12, CORO1A, POLD4, RREB1, COA1, GPN2, MYL9, HGF, SOX11, APOC4, SHB, CAP2,
IFNA2, EID1, FDPS, PKLR, FBXO11, KIFBP, CMPK1, CHRNA4, WNT7A, FGF18, ATP5MJ, GGA1, G3BP2, CENPA, REEP4, BCLAF1, FTSJ1, CEND1, SNCA, HLA-DRA, LIMCH1, ADI1, HAGH, CNOT8, SNX6,
CYP51A1, AP3D1, PRRC2A, MAPKAPK5, CDH2, NR1I2, HSPB1, ABCE1, IGF2R, FAM135A, BRD4, TIMCC, CYTH1, IL22RA1, ADCY2, IFI44L, ACO2, PNLIPRP2, ASGR2, TOP2A, ESRRA, GAD2, PLXND1, CPNE3, ARSL,
GPATCH3, MAU2, CCDC91
